Organism: Homo sapiens
Source: Enrichr library LINCS L1000 Chem Pert
Set type: genes differentially expressed after treatment with a drug or compound
Resource: https://clue.io/

Up-regulated or higher (59):
ABCA4, ABCA5, ABCA6, ACTL7A, ALG12, AMDHD2, ANGPT2, APLNR, ARHGAP19, ARHGAP28, ARMH3, ASGR2, C1QA, CCR9, CD164, CDC42BPA, CPNE6, CYP2E1, DECR2, EIF2B3, EPS8L1, EZH2, FAM149B1, FBXO7, FERMT2,
GPR65, GRN, HIC2, HLA-DOA, HLA-DRA, IL6ST, ITPKC, JPT2, KCNK5, KIF2A, KNG1, KTN1, MAN2B1, MAP4K5, MTA2, MVB12B, NOP14-AS1, NPRL3, OGT, OR2W1, ORC1, POU4F3, PRPF18, PTPRC, RAC2,
SEC63, SH3BP5, SOS2, TANK, TBC1D1, TNFRSF9, WSB1, XBP1, ZNF821

Down-regulated or lower (60):
ACO2, ADAMTS8, AKAP13, ANKRD12, ANXA11, ARL2BP, ASCL1, AVEN, B3GNT3, BEX4, CACNA1I, CALM1, CASKIN2, CBLB, CD81, CDC14A, CENPN, CLCNKB, CLN3, DDX49, DMP1, DNAAF2, DPYD, DRAP1, DRD1,
DSCC1, EIF1, EIF5A, EMX1, EP300, ERG28, GABPA, GM2A, GNA15, GNG5, GOLGB1, GPRASP3, GSTZ1, HESX1, HLF, ICAM1, ICE1, IDH2, IL16, ITGB5, KIF18B, KIR3DX1, KLHL26, LMF2, PCMT1,
PDE4DIP, PIGF, PLCB3, RASGRF1, REEP4, SHTN1, TGFB1, TMEM97, TSPAN4, ZNF862

Gene list: CPC004 HCC515 24H-raf1 kinase inhibitor i-10.0
